Organism: Homo sapiens
Source: Enrichr library LINCS L1000 Chem Pert
Set type: genes differentially expressed after treatment with a drug or compound
Resource: https://clue.io/

Up-regulated or higher (76):
- ABCA1 (ATP binding cassette subfamily A member 1)
- ABR (ABR activator of RhoGEF and GTPase)
- ACO2 (aconitase 2)
- ADCY2 (adenylate cyclase 2)
- ADH5 (alcohol dehydrogenase 5 (class III), chi polypeptide)
- ADRA2A (adrenoceptor alpha 2A)
- AKAP8L (A-kinase anchoring protein 8 like)
- ALDH18A1 (aldehyde dehydrogenase 18 family member A1)
- AMZ2 (archaelysin family metallopeptidase 2)
- ANK1 (ankyrin 1)
- AOX1 (aldehyde oxidase 1)
- AP2S1 (adaptor related protein complex 2 subunit sigma 1)
- APOE (apolipoprotein E)
- ARHGAP19 (Rho GTPase activating protein 19)
- ARHGEF6 (Rac/Cdc42 guanine nucleotide exchange factor 6)
- AURKB (aurora kinase B)
- C5 (complement C5)
- CALD1 (caldesmon 1)
- CALM3 (calmodulin 3)
- CASKIN2 (CASK interacting protein 2)
- CASP1 (caspase 1)
- CASP10 (caspase 10)
- CCDC25 (coiled-coil domain containing 25)
- CCHCR1 (coiled-coil alpha-helical rod protein 1)
- CCL25 (C-C motif chemokine ligand 25)
- CDC45 (cell division cycle 45)
- CDHR1 (cadherin related family member 1)
- CHD5 (chromodomain helicase DNA binding protein 5)
- CLEC4A (C-type lectin domain family 4 member A)
- CLN3 (CLN3 lysosomal/endosomal transmembrane protein, battenin)
- CRTC3 (CREB regulated transcription coactivator 3)
- CRY2 (cryptochrome circadian regulator 2)
- CSF3R (colony stimulating factor 3 receptor)
- DCHS2 (dachsous cadherin-related 2)
- DEFB1 (defensin beta 1)
- DICER1 (dicer 1, ribonuclease III)
- DNMT3L (DNA methyltransferase 3 like)
- EPOR (erythropoietin receptor)
- ERLIN1 (ER lipid raft associated 1)
- ETV2 (ETS variant transcription factor 2)
- GTF2E2 (general transcription factor IIE subunit 2)
- HADHA (hydroxyacyl-CoA dehydrogenase trifunctional multienzyme complex subunit alpha)
- HNF4G (hepatocyte nuclear factor 4 gamma)
- HSP90B1 (heat shock protein 90 beta family member 1)
- HSPH1 (heat shock protein family H (Hsp110) member 1)
- IFI44L (interferon induced protein 44 like)
- IGHM (immunoglobulin heavy constant mu)
- KCNK1 (potassium two pore domain channel subfamily K member 1)
- LOXL3 (lysyl oxidase like 3)
- MELK (maternal embryonic leucine zipper kinase)
- MPIG6B (megakaryocyte and platelet inhibitory receptor G6b)
- MPP3 (MAGUK p55 scaffold protein 3)
- NPR2 (natriuretic peptide receptor 2)
- NPR3 (natriuretic peptide receptor 3)
- NR3C1 (nuclear receptor subfamily 3 group C member 1)
- NREP (neuronal regeneration related protein)
- PHGDH (phosphoglycerate dehydrogenase)
- PKP3 (plakophilin 3)
- PLXNA1 (plexin A1)
- POLD4 (DNA polymerase delta 4, accessory subunit)
- PTK2B (protein tyrosine kinase 2 beta)
- RETREG2 (reticulophagy regulator family member 2)
- RFPL2 (ret finger protein like 2)
- S100A13 (S100 calcium binding protein A13)
- SLC27A3 (solute carrier family 27 member 3)
- SNCA (synuclein alpha)
- TAF4 (TATA-box binding protein associated factor 4)
- TGM3 (transglutaminase 3)
- TLCD3A (TLC domain containing 3A)
- TMEM97 (transmembrane protein 97)
- TRAPPC3 (trafficking protein particle complex subunit 3)
- TRIM13 (tripartite motif containing 13)
- TSPAN6 (tetraspanin 6)
- UBE2C (ubiquitin conjugating enzyme E2 C)
- XK (X-linked Kx blood group antigen, Kell and VPS13A binding protein)
- ZNF586 (zinc finger protein 586)

Down-regulated or lower (39):
- ACSBG1 (acyl-CoA synthetase bubblegum family member 1)
- ATF1 (activating transcription factor 1)
- BAHCC1 (BAH domain and coiled-coil containing 1)
- BNIP3L (BCL2 interacting protein 3 like)
- CALM1 (calmodulin 1)
- CALML5 (calmodulin like 5)
- CCN2 (cellular communication network factor 2)
- CDK5RAP3 (CDK5 regulatory subunit associated protein 3)
- CDS2 (CDP-diacylglycerol synthase 2)
- CLINT1 (clathrin interactor 1)
- CNOT7 (CCR4-NOT transcription complex subunit 7)
- DCAF6 (DDB1 and CUL4 associated factor 6)
- DIPK2B (divergent protein kinase domain 2B)
- GATA3 (GATA binding protein 3)
- GPAA1 (glycosylphosphatidylinositol anchor attachment 1)
- H2BC8 (H2B clustered histone 8)
- HLA-DMA (major histocompatibility complex, class II, DM alpha)
- HNRNPH3 (heterogeneous nuclear ribonucleoprotein H3)
- IREB2 (iron responsive element binding protein 2)
- KCNQ1 (potassium voltage-gated channel subfamily Q member 1)
- KIF18B (kinesin family member 18B)
- LINC00652 (long independently transcribed non-coding RNA 652)
- LINC01565 (long independently transcribed non-coding RNA 1565)
- MAPKBP1 (mitogen-activated protein kinase binding protein 1)
- NPBWR2 (neuropeptides B and W receptor 2)
- OSGIN1 (oxidative stress induced growth inhibitor 1)
- PDE4DIP (phosphodiesterase 4D interacting protein)
- PIK3C2B (phosphatidylinositol-4-phosphate 3-kinase catalytic subunit type 2 beta)
- PRDM2 (PR/SET domain 2)
- RPL39L (ribosomal protein L39 like)
- RUVBL1 (RuvB like AAA ATPase 1)
- SGF29 (SAGA complex associated factor 29)
- SH3BP5 (SH3 domain binding protein 5)
- TNFRSF21 (TNF receptor superfamily member 21)
- TNFRSF4 (TNF receptor superfamily member 4)
- ZSCAN12 (zinc finger and SCAN domain containing 12)
- ZSCAN16 (zinc finger and SCAN domain containing 16)
- ZYX (zyxin)
- ZZEF1 (zinc finger ZZ-type and EF-hand domain containing 1)

Gene set: CPC007 PC3 6H-ncgc00188530-01-10.0
